Organism: Homo sapiens
Source: Harmonizome dataset Carcinogenome Chemical Perturbation Carcinogenicity Signatures
Set type: small molecule perturbation
Association: gene-small molecule perturbation associations by differential expression of gene following small molecule perturbation
Measurement: gene expression by L1000 assay

Increased expression (24):
EPHB2 ACAA1 RRS1 UGDH OLFML2B ZBTB35 CNRIP1 CXXC1 ELP3 ACOT8 PACSIN3 HSD11B2 GGH MRPL15 KIFBP MCAT PLSCR4 TNS3 DDX10 GPT ABHD10 PTH1R CARM1 ZNF443

Decreased expression (54):
DERA HSPA8 SLC7A5 DNAJA3 KRT14 PCNT CD83 MAP4K4 MSN TRIM58 LRPAP1 CHAMP1 SRFBP1 LOC105379278 ADAMTS1 HSP90AB1 TDRD12 NCAPD2 GADD45B PDCD10 WNT5A CRLF1 SLC25A5 FFAR2 SERGEF
FOXF2 CORO1A OSTF1 DLL3 ZDHHC7 HSPA1A NBEA SETX BEX4 TSPYL2 TAC4 RASA4B BEX2 CCDC186 ZNF514 XK SLC20A2 IGFBP7 NKX2-1 LMO3 SLCO4C1 HHAT ITPKB PLCB4 SMAP1
NSUN5 GPR19 LOC122539214 KLHL29

Set: CRCGN017_MCF10A.WT.HP_24H:J18
p,p'-dichlorodiphenyl sulfone 11.2 um perturbation at 24 h in MCF10A.WT.HP (Carcinogenome)
